# CPC007 VCAP 6H-ncgc00012508-02-10.0

Organism: Homo sapiens
Source: Enrichr library LINCS L1000 Chem Pert
Set type: genes differentially expressed after treatment with a drug or compound
Resource: https://clue.io/

Up-regulated or higher (12):
- ATP2B1 (ATPase plasma membrane Ca2+ transporting 1)
- CBLL1 (Cbl proto-oncogene like 1)
- IFT81 (intraflagellar transport 81)
- NOS2 (nitric oxide synthase 2)
- NPAS2 (neuronal PAS domain protein 2)
- PPAN (peter pan homolog)
- PRPF4 (pre-mRNA splicing tri-snRNP complex factor PRPF4)
- RRP1B (ribosomal RNA processing 1B)
- SPEN (spen family transcriptional repressor)
- TAF6 (TATA-box binding protein associated factor 6)
- TBC1D1 (TBC1 domain family member 1)
- ZNF10 (zinc finger protein 10)

Down-regulated or lower (10):
- ACTB (actin beta)
- ALDH6A1 (aldehyde dehydrogenase 6 family member A1)
- APOE (apolipoprotein E)
- ARL4C (ARF like GTPase 4C)
- CAPN10 (calpain 10)
- CCHCR1 (coiled-coil alpha-helical rod protein 1)
- CDC45 (cell division cycle 45)
- DUSP4 (dual specificity phosphatase 4)
- GNAI2 (G protein subunit alpha i2)
- RSU1 (Ras suppressor protein 1)
